Cell-essential genes in MFE-280
Homo sapiens, BioGRID ORCS

Genes with a Scaled Bayesian Factor (BF) greater than 0 were identified as fitness genes (hits) for this cell line in this CRISPR screen. The modified BAGEL analysis computed gene-level BFs by the sgRNAs by averaging them instead of summing them. A 5% FDR threshold was used.

Cells: MFE-280 (Endometrial Cancer Cell Line)
Setup: Timecourse, 14 Days
Phenotype: cell proliferation
Library: Human CRISPR Library v.1.1 (CRISPRn, knockout, Cas9)
Format: Pool, negative selection
Genes scored: 17995
Analysis: BAGEL
Hit criterion: Score.1 (Bayes Factor) > 0.0
Study: Behan FM (2019), PMID 30971826

Hits (903):
SNRPE, NPIPA5, BIRC5, RPS15, DHDDS, PRPF38A, NUP93, SMU1, RPS8, SARS1, POLR2B, SRP54, HSPA9, HSPE1, PSMA2, RPS15A, PSMA1, ORC6, DARS1, RPL37A, SEC61A1, BCL2L2-PABPN1, WDR1, UBL5, PRPF19,
ABCE1, RPL18A, RPS3, KIF11, SNRPA1, SF3B3, THOC2, SNRPG, SNRPD3, RPS29, RPS28, RPL34, RPL21, RPL15, RGPD6, RAN, PUF60, PSMC2, PSMA3, POLR2L, POLR2K, POLR2G, POLR2C, POLR2A, PLGLB2,
PHF5A, SNU13, LRR1, CDC27, RPS4X, PSMB2, COPB2, GSPT1, PLK1, DTL, IARS1, SF3B5, POLR3B, NAA50, PSMD11, GTF2B, RPS23, CWC22, UBE2I, RPS20, POLD1, SF3A3, RPL3, RPAP1, XAB2,
COPB1, PSMC3, POLR2F, RPL13, PSMA6, TRAPPC3, LCE1E, ACTR10, AQR, EIF4A3, DAD1, SRSF3, PSMC5, YKT6, HINFP, WEE1, CCT6A, RPL8, RPS12, EFTUD2, RPL24, CTDP1, COPZ1, PSMB6, PSMB5,
MED6, CDK1, ADAR, PCNA, CDC7, GINS1, VCP, RPL27A, RPA1, CDT1, SPC25, EIF2B2, TICRR, RPL11, ISCU, RPS5, RUVBL2, RPL12, SNRPF, CRNKL1, SF1, GTF2E2, RPS11, SUPT16H, PSMD6,
VARS1, CDC45, RPL30, ECD, SF3B2, BCL2L1, PSMB3, RPL6, RPS18, STX5, POLR2E, RPL31, NXF1, RPL17, EIF3A, CCT4, CKAP5, TUBA1B, AURKB, LRRC37A3, POLR3A, SCFD1, RPL32, SRP19, KIN,
PRELID1, TSG101, SF3B6, DDX39B, NPLOC4, TRAPPC8, NEDD1, INTS11, RPL36, RPS7, MAGOH, RPL10A, NDUFC2-KCTD14, MED14, CDK2, ALG11, RPL5, PSMB4, DDX56, HSPD1, VPS28, RPS16, U2AF1, CDK11A, SKP1,
FBXW11, PRPF8, SNRPD1, NARS1, RPL7, RPLP1, CLP1, LSM5, IK, LARS1, SF3B1, EIF3B, LSM2, TONSL, RRN3, USPL1, DUT, WDHD1, MFAP1, COPA, POLR2H, NOP58, DONSON, MED11, CDC23,
PSMC6, EIF2B4, POMP, SENP6, NUTF2, LSM7, MED17, NAPA, UFD1, GOSR2, SF3A2, CIAO3, RPS19, NSF, MCM10, RBM39, USP17L5, PSMB1, KARS1, RPS21, SF3A1, MED31, INCENP, GRPEL1, H3C13,
ALG1L1P, YARS1, CHEK1, PRELID3B, PSMD14, POLR2D, CHMP4B, WDR33, PSMD12, SEC61G, CHMP6, PSMA7, KIF4A, CAPZB, PRPF31, CARS1, NUDT21, POLR3F, URI1, SLU7, BUD31, POLR1C, POLD2, KIF23, CDC5L,
TUT1, EIF4E, H2BC3, RPL14, FAM86B1, DDX47, MASTL, ALYREF, TARS1, MCM6, CCNE1, UBA52, RPA3, TERF1, TRAPPC11, GBF1, DDX21, CSE1L, RPS9, MAD2L1, ANAPC1, TUBGCP4, RAD51, KANSL2, POLE2,
THOC5, ELL, SUPT5H, NKAP, INTS8, CENPE, NCBP2, UPF2, YBX1, ZNF830, SUPT6H, PAX8, GARS1, RPL19, USP39, EIF3G, ESPL1, VPS25, SAP30BP, RRM1, SNRPB, CHMP2A, LSM4, GINS2, NUP160,
TCP1, YJU2, GINS4, GPN2, CHAF1B, POTEI, TFIP11, WDR70, RPSA, XRCC6, RNF113A, CIAPIN1, PFDN2, SNW1, SPC24, RPL4, RANGAP1, RFC1, SDE2, KCMF1, SPDL1, PHB2, RPL36A, RRM2, MMS22L,
EIF2B3, PSMA4, HNRNPC, PIK3CA, GTPBP4, PSMD1, CCT7, PHB1, EIF3I, CDC123, PMPCB, ANKLE2, POLR3E, RPA2, FARSB, EPRS1, GPN1, KRTAP4-11, INTS2, RBMX, POLD3, HSPA8, RPS13, EIF1AX, POLR2I,
NOP56, GTF2E1, SAE1, MED4, FARSA, H2BC9, PFDN6, CPSF6, CDC16, NUP133, RACGAP1, PABPN1, CCT8, PHGR1, 729574, DHX8, IGBP1, SON, ARCN1, CCNK, POLR1F, WT1, MED28, RPS24, EEF1A1,
H2BC7, TRAPPC2, NUS1, THOC7, WARS1, EXOC3, RPS6, ORC1, ATP2A2, PSMA5, PSMD13, ERCC3, DDB1, ZNG1C, UBAP1, SSU72, SRSF1, ETF1, WDR43, CDC20, PSMD3, TRAPPC5, CDC73, YPEL5, CDC42,
TUBA1C, POLA2, XPO1, SFPQ, NUF2, SNRPD2, PSMB7, SRP68, SRSF2, POLR3H, INTS4, H2AC14, KAT8, TXNL4A, EIF3F, QARS1, ERH, FCF1, PAFAH1B1, PRPF18, PAM16, SNRNP70, NIFK, EEF2, ERLN,
RAC1, U2AF2, PRC1, ACTR2, PCF11, SNAP23, POLR3K, RNPS1, TUBGCP3, EIF2S3, CCT5, LCE1A, GTF2F2, RBBP6, COQ4, MED27, PPIL2, PSMC1, MCM7, H2BC4, LCE2C, KRTAP4-2, ZNF705D, GINS3, SRBD1,
EIF2S2, TUBB, VMP1, RPL18, KRTAP9-4, GTF2A2, PPP1R15B, NUP98, INTS9, CACTIN, RPS25, UBE2H, SLC9B1, SF3B4, RBMX2, SART3, SNRNP200, NUP205, MTBP, TRNT1, PRAMEF6, LCE2A, ATP6V0D1, SRPRA, UBB,
COX20, DDX3X, ZNF431, POLE, RPL7L1, CDC6, COXFA4, RPL23, DDX10, UBA1, CTR9, TMA7, SMC4, SGO1, KPNB1, ANAPC10, INTS1, GPX4, RPL13A, RPS2, RBX1, KRTAP5-6, RHEB, MTOR, WBP11,
RPL35A, DDX11, NPAT, RTF2, BOLA3, RBBP8, HAUS1, FCER1A, UBA6, CHAF1A, CCNL1, MCM2, TIMM13, KRTAP5-10, RALBP1, EIF2S1, FBXO5, PSMD2, MRPL45, TIMM44, RPL23A, GTF2A1, NUP58, RPL37, MAK16,
CCNYL1, ZBTB11, KRTAP5-11, PRPF4, CCT2, RPS14, DYNC1I2, TUBGCP2, DHX15, TRAPPC1, COPG1, CDK7, ICE1, CSNK2B, UBE2M, SKA1, NDC80, YTHDC1, UBC, EXOSC3, MCM3AP, MED7, MED21, EIF2B5, UXT,
SEH1L, IMP3, RPL27, UPF1, GABARAP, VPS37A, PGAM4, BRF2, SCAF1, SKP2, EIF3M, UBAP2L, SKA3, TOMM40, PPP1R11, EIF3CL, POLR1D, DDOST, RBM14, SACM1L, NAA38, RPP25L, BCLAF1, ISY1, MAGED4B,
ARIH1, PPP1R12A, LCE1F, LCE3D, RSL1D1, MEPCE, CAB39, RPP38, RPL26, TPX2, SNRNP35, RAD21, THOC1, CRKL, CSNK1A1, KNL1, YME1L1, CEP85, PCID2, NAPG, OGT, MED30, PARD3, FAM91A1, NCAPH2,
HNRNPH1, PDE6H, SDAD1, MTREX, GPN3, TOPBP1, GTF2F1, EIF5, CRCP, IARS2, SMARCE1, U2SURP, CLSPN, RPL35, RPL22, C12orf75, GGTLC2, RARS1, MCM5, MTFMT, RPS27A, CRIPTO, NDUFB3, BIRC6, NUBP1,
RPF2, SNAPC4, GTF2H1, SNRPB2, UBA2, GTF3C1, TUBGCP6, COPE, NIP7, SRSF7, YAE1, RMP64, NAA15, ANAPC5, VPS35, MARS1, MAP1LC3B, SEC16A, PDPK1, BRIX1, TOP3A, HSP90AA1, RAD51C, PNN, NUP155,
SNX13, EIF2B1, EIF3C, PDAP1, PNPT1, RGS13, RUVBL1, RPP14, TMEM183A, UGT1A5, KRTAP4-8, BTAF1, PPP1CB, APC, RAMAC, HSPA5, SNUPN, ESF1, ZNG1A, MRPS14, SMG1, TFB2M, AP3S1, AKIRIN2, TIPIN,
ENAH, EIF5A, MED10, HNRNPK, SLC7A6OS, TUBG2, KRTAP10-9, HYOU1, ZNF492, ATP5MG, MLST8, DHX16, VDAC1, UQCR11, HARS1, MT1E, HNRNPA1, H2BC8, RTF1, MED22, PSG2, ANAPC2, CPSF3, TRAPPC13, CCT3,
DEFB103A, DDX46, ZNF335, H2BC6, PABPC1, CCDC59, BUD23, HMGA1, NOL10, GTF3C2, SRP72, SOX17, PPP4R2, ARPP19, PMPCA, H2AC17, RPL38, EGR2, RPLP0, CENPN, WFDC13, LPGAT1, TUBGCP5, H2BC13, NUP35,
SRP9, NFS1, CEP192, LSM3, INTS5, UBE2V1, CCDC174, CSNK2A1, RABGGTB, SLC35B1, MRPS21, GGPS1, PRR13, SNAPC1, ATP6V1A, IQCB1, SCARF1, GABPA, HAUS6, SMARCA5, TBCA, ANAPC11, PDCL2, UQCRQ, EEF1G,
BARD1, CD9, SKAP2, COX19, PPWD1, PRPF40A, H2AC7, SUCLA2, PTTG1, ARGLU1, USP37, NOC2L, MIS12, KRTAP5-7, PCBP2, GINM1, DHX37, NCAPH, HYDIN, TPR, DCTN2, RIOK2, AHCTF1, RANBP9, KCNJ14,
BUD13, ARPC2, STX18, WDR82, SEC14L2, SNAPC2, CDC40, MRPL34, CUL1, PPP1R10, POP4, TRMT10C, TOP2A, AAMP, ACTG1, PDSS1, BUB3, NUP54, OTOP1, ISCA2, SUGP1, CYP3A43, HYPK, CTDNEP1, KCNH5,
NUP214, SPCS2, ERBB3, ZNF844, SYF2, SYMPK, INTS7, CNR1, H2AJ, DYNLL1, NOTCH2NLA, ZNF501, C19orf53, SMC2, H2BC11, CPSF2, PES1, POP5, TRAPPC4, CEP70, ELOC, POP1, ATL2, CDCA5, SFSWAP,
DDX18, DSN1, NDUFS2, UGT2B15, RBM25, KISS1, POLA1, VEZF1, LLPH, GTF2IRD2B, DYNC1H1, CD3D, ATP5F1A, LTF, PNO1, ARPC3, HNRNPU, CCDC144A, TCOF1, GOLGA6A, UBE2D3, RPAP3, YWHAE, DHFR2, ESCO2,
LSM6, DDX23, AKR1C2, SSB, WDR74, NCAPD3, NIT2, DRD5, RBM44, HAUS7, TM2D2, LEMD3, BAG4, LCE2D, PDZD4, ESS2, MRPL23, CHCHD4, ZNF593, CMC1, CIAO2B, EIF1, SEC13, FAM133B, NFYC,
LIN28A, SKA2, RIOK1, SNX14, FDX2, RAD52, SUB1, UTP14A, STARD6, RLIM, RCOR1, DPAGT1, MRPL41, DUXA, CENPC, IFITM3, FAAP20, MRPS5, RAD9B, PSMD7, GLRX, WDR46, PSMD8, SPANXN3, APOE,
PPAT, PDCD7, GNL3
